Organism: Rattus norvegicus
Source: Enrichr library DrugMatrix
Set type: genes differentially expressed in rat or human cells and tissues after a compound
Resource: https://ntp.niehs.nih.gov/drugmatrix/

Up-regulated or higher (312):
Abcc2, Abcc3, Abhd14b, Acaa1b, Acaa2, Acads, Acly, Acox1, Acsl1, Acsl4, Acsm2, Acss2, Acy1, Adamtsl4, Adh1c, Adh4, Adh7, Adi1, Ahcy, Ak3, Akr1c14, Akr1d1, Akr7a3, Alad, Alb,
Aldh6a1, Apoa2, Apoc1, Arf4, Tat, Atp1b1, Atp5f1c, Atp5mc1, Atp5mc2, Atp5mc3, Atp5pb, Atp5po, Azgp1, Bcap31, Bckdhb, Bet1, Btg2, C4bpa, C4bpb, Ca5a, Cacybp, Canx, Cbs, Cd14, Cd36,
Cdc42, Cdh1, Cebpa, Cept1, Ces1c, Ces1e, CES5, Clk4, Cltc, Clu, Cnn3, Comt, Copa, Copb2, Cops4, Copz1, Copz2, Cox5a, Cpn1, Cpt2, Crat, Creld2, Csad, Csde1, Cth,
Cxcl11, Cyb5a, Cyb5b, Cycs, Cyp1a1, Cyp1a2, Cyp2c22, Cyp2c6, Cyp2e1, Cyp3a23-3a1, Cyp4f6, Cyp51, Cyp7a1, Cyp8b1, Dcxr, Decr1, Dhrs1, Dhtkd1, Dnajc12, Dnajc3, Dnpep, Dpyd, Dstn, Dynll1, Ebp,
Ebpl, Echdc1, Echs1, Eci3, Eef2, Ehhadh, Emc10, Epcam, Ephx1, Ephx2, Erlin1, Erp29, Esd, Faap24, Fads1, Fah, Fahd1, Fam111a, Fam162a, Fbp1, Fbxo9, Fdft1, Fgf2, Fh, Fkbp1a,
Fmo3, Fmo5, Fn3k, Fos, Foxa2, Ftcd, Fzd5, G0s2, Gabarap, Gadd45a, Gclc, Gda, Gdf15, Gk, Glyatl2, Gne, Gsr, Gsta2, Gstm1, Gsta3, Gstp1, Gstt3, Hacd2, Hadhb, Hal, Hibadh,
Hmga2, Hmgcr, Hmgcs1, Hnrnpm, Hp, Hpn, Hprt1, Hrg, Hsd17b2, Hspa5, Hspe1, Ibsp, Icam1, Idi1, Ier2, Inpp5b, Isyna1, Jpt2, Jun, Lgals8, LOC120102456, Lss, Lyplal1, Macrod1, Man1a1,
Manf, Me1, Mif, Mrps12, Mrps18b, Msmo1, Mtor, Mvd, Mvk, Napa, Ndufa3, Ndufb5, Ndufs7, Net1, Nipsnap1, Nlgn2, Nploc4, Nqo1, Nsdhl, Nudt4, Nus1, Orm1, Otc, P4hb, Pacc1,
Pah, Pbld1, Pcbp1, Pdia3, Pdia4, Pdia5, Pebp1, Pex5, Pgam1, Pgrmc1, Pgrmc2, Phb2, Pigr, Plk2, Pmvk, Polg2, Pon1, Ppa1, Ppm1a, Ppp1r3c, Ppp2r1b, Ppp4r3a, Prdx1, Prlr, Prodh2,
Psma1, Psma6, Psmd2, Rab29, Rack1, Rad23b, Rcbtb2, Reep6, Retsat, RGD1561181, RGD1564906, RGD1565157, Rheb, Rmnd5a, Rnd2, Rnf5, Rpl10, Rpl10a, Rpl39, Rps6, Rpsa, Sc5d, Sccpdh, Scfd1, Sdf2l1,
Sec11a, Secisbp2l, Selenbp1, Selenow, Serpind1, Slc10a1, Slc22a1, Slc25a20, Slc25a3, Slc27a2, Slc38a2, Slc38a3, Slc6a13, Smad5, Snrnp25, Snx3, Sod1, Sod2, Sorbs2, Srd5a1, Srm, Ssr1, Stbd1, Suclg1, Sult2a1,
Swi5, Syvn1, Tcea3, Tcp1, Tent2, Tfam, Tfg, Thada, Timm23, Tm4sf4, Tmed2, Tmed9, Tmem134, Tmem14c, Tmem176a, Tmem183a, Tmem97, Tomm22, Tprg1l, Tpsb2, Tpt1, Tram1, Trap1, Tst, Tubb4b,
Txn1, Ubqln1, Ugdh, UGT1A6, Uso1, Vdac2, Wsb2, Yme1l1, Zfp36, Zfp36l1, Znrf1

Down-regulated or lower (288):
Aadat Abca8a Abcb11 Abcc6 Abhd2 Acadl Acadm Acadvl Acat1 Acox2 Adhfe1 Adora3 Adtrp Agt Aif1 Alas2 Ang Apcs Apoa1 Apoa5 Apoe Araf Arl6ip5 As3mt Asgr1
Asgr2 Aspg Atp5f1a Atp5mf Avpr1a Bach1 Bkgd Bsg C13h1orf115 C1qa C1qb C1qc C2 C3 C9 Ca3 Calm2 Capn15 Carhsp1 Cavin3 Ccdc47 Ccdc80 Ccl6 Cd302 Cd74
Cdc50a Cdk1 Cdo1 Chchd3 Cisd1 Clp1 Cops9 Cpb2 Cpq Creg1 Crem Csrp1 Ctla2a Ctss Cxcl12 Cxcl9 Cyp2a2 Cyp2c11 Cyp2f4 Cyp3a18 Dab2ip Depp1 Dexi Dgat2 Dio1
Dmgdh Dnajc15 Dnase1l3 Echdc2 Egfr Eif2s1 Emc3 Enpep Enpp2 Ergic1 Etf1 Ethe1 F10 F5 Fabp1 Fabp7 Fasn Fcgrt Fcna Fetub Fgb Fth1 G6pc1 Gadd45gip1 Gbe1
Gc Gckr Glod5 Gls2 Glul Gnb1 Gnmt Gpat4 Grhpr Grn Gys2 Hacl1 Hadh Hao2 Havcr1 Hmgb1 Hnrnpk Hsd17b6 HSD3B Ifngr1 Inhbe Inmt Insig2 Irf7 Isca2
Itih4 Kat2b Kdelr2 Khk Pnp Kmt2b Kynu Laptm4b Lcat Ldha Ldhal1 Lipc LOC100910973 LOC120101643 LOC685548 Lrp1 Lrpap1 Luc7l2 Lypla1 Lyve1 Macroh2a1 Map2k5 Mat1a Mat2b Mbl1
Mgat4b Mgmt Mgst1 Mogs Mpnd Mrfap1 Mrpl32 Mrpl9 Mrps25 Msrb1 Mst1 Mxd4 Naxd Ndufa5 Ndufb8 Ndufs2 Nfe2l2 Nit2 Nme2 Notch2 Nptxr Nrep Oaf Oas1k Os9
Ostf1 Pabir1 Papss2 Pccb Pck1 Pecr Pemt Pfdn5 Pfkfb1 Pkig Pklr Plac8 Plbd2 Pc Popdc2 Prdx4 Prelid1 Prph Psma2 Psma4 Psmb9 Psme1 Pts Pttg1ip Pxmp2
Pyroxd2 Rarres2 Rbis Rbp1 Rdh16 RGD1309362 Rnaset2 Rnls Rpl12 Rpl23 Rpl29 Rpl32 Rpl35a Rps15 Rps17 Rps19 Rps20 Rps8 RT1-Da Sar1b Sdc2 Sdf4 Sdhb Selenof Selenop
Sephs2 Serpina10 Serpina3c Serpina3m Serpina3n Serping1 Sert1 Sigmar1 Sirt5 Slc25a10 Slc25a25 Slc25a30 Slc34a2 Slc37a4 Slco2b1 Smim14 Smpdl3a Snw1 Sparc Spp2 St3gal6 Stac3 Steap3 Stmn1 Sts
Sult1a1 SULT1C1 Sult1e1 Tacr1 Tagln2 Tbca Tgoln2 Tmbim6 Tmed7 Tmem150a Tmem254 Tmem256 Tmem50a Tnfrsf9 Tob2 Trappc2l Tsc22d1 Tspan12 Ttc1 Ttc13 Ttn Tyrobp Ube2b Ugt2b15 Upb1
Uqcc2 Uqcrc2 Uqcrh Urah Urod Use1 Usp18 Vdac3 Vim Vkorc1 Vtn Ybx1 Yipf1

Set: Amitraz-75 mg/kg in CMC-Rat-Liver-3d
